Platelet Hiv Abcc4 Biomarker GSE99737 1
Homo sapiens, Enrichr library RNAseq Automatic GEO Signatures Human

Study: GSE99737
Set type: genes differentially expressed between conditions of a GEO RNA-seq study

Up-regulated or higher (250):
GNPTG, OR2R1P, ACAA1, ARMC3, MEI1, CD14, KANK2, ZBED5, CIDEC, GLYATL2, RP11-313P13.4, PCID2, ABHD3, CPXM2, NDUFS6, SCN2B, MTCYBP18, ZBTB46, RP11-318A15.7, COX6B1P4, GADD45A, DECR2, CDC23, AC245100.1, CCDC126,
SH2D1B, DMD, CCDC25, WEE2, RP11-153I24.5, ATP7B, PLBD1, LURAP1L, FKBP1B, SEC61A2, CPM, ZNF827, ACLY, PILRA, CD164, TMC3, CDH13, PPOX, UBAP2, RP11-719K4.7, MYSM1, E2F6P4, ATAD2B, NCBP2, TRAPPC11,
EFHB, COQ2, ATP6V1D, C2orf92, GPX8, C2CD2, DNAAF6, TONSL, ZFP90, RP5-1055C14.6, DCTN4, CORO7, RUFY1, ZNF808, CNTN4, GNG2, PACRG, FANCI, TRPA1, LAMTOR5, ATP5MG, ZNF28, KIF6, BPIFB3, STEAP1B,
MLKL, CTSS, SPECC1L-ADORA2A, NOMO3, SDHC, FCAR, RP11-568K15.1, ZNF610, CLEC4A, COL25A1, RWDD2A, P3H1, ZNF117, MT-ND5, RABGGTA, ISCU, MAP1B, ZNF347, RP11-632K20.2, GDPD1, WDR3, RUNX3, RP11-226E21.4, G6PC2, CLASP2,
DYNC1I1, RP11-599J14.2, BOD1L1, MT-CO1, ANXA2R, ZNF66, MINPP1, MICA, TG, PXK, RP11-574F21.3, LLNLR-285B5.1, NEK3, EXT1, ZNF585A, RP11-1012A1.4, PPP3CB, AC007906.1, ZNF680, LGALS2, RP11-544O24.2, NLRP3, TADA1, ADRA2A, IQCH,
CSPG4P12, MYOM2, RAPGEF5, RP11-423H2.1, MT-ND1, ZNF516, KREMEN1, MALRD1, TRIM24, TOB1, GTF2H2, POC5, NUP155, ARL14EP, ZNF345, ZNF619, SWT1, SSUH2, WASHC3, MPEG1, RPIA, NREP, FAM187A, H4C2, ASCC1,
ORC6, SLC26A4, PRPF6, RP11-420K14.3, MSC, GPA33, LTBP3, TRAPPC1, XXBAC-BCX105D18.9, KBTBD6, ACKR2, SLC60A2, WFDC3, ATXN1, MAN2B2, YWHAZP3, PRDM7, RNF168, THAP11, ANKRD49, HERC6, KLRG1, DIS3L2, NRP2, SC5D,
RP4-569D19.5, LRIF1, PLEKHH1, FAM86JP, SERPINB8, MAP3K1, TP53I11, RP11-1365D11.1, GSTA6P, ASB7, ZNF582, CYREN, FO538757.1, TECTA, CTCF, AL513122.1, PDE1A, APBB1IP, NOMO1, RPL41, MT-ATP6, LCN2, VAV1, STON1-GTF2A1L, ABCD3,
FRG1CP, ZNF468, CCDC163, CERCAM, SPCS2, LCA5, NOMO2, EAPP, DDTL, APEX2, CMKLR2, SACK1F, PDE8A, DYNLL1, SLFN14, RPA1, FHL3, DCSTAMP, FMC1-LUC7L2, WASHC1, LYRM1, AC006116.14, EIF2B2, TNFRSF21, WLS,
HBB, CNIH3, TRNT1, RAB4B-EGLN2, CD300A, C2orf42, TPRXL, FOXM1, ABC7-42404400C24.1, SHLD1, AICDA, PLCD4, GPHRA, HSDL1, FSTL4, BEND7, DOCK2, CD1C, ACAD8, PRKCA, SLFN11, PSMC3IP, SCRN1, NCOA4, DLGAP2

Down-regulated or lower (250):
ABCC4, ABHD17A, ABO, ABTB1, AC004951.5, AC024560.3, AC241585.1, ACAA2, ACO1, ACSL5, ACTG1P21, ADAR, ADAT1, AHCYL2, AHR, AKT1, ANKEF1, ANKRD9, ARFGEF2, ARHGEF9, ARID3B, ARL2BP, ARL4A, ATF6B, BAMBI,
BLMH, BLTP3A, BTBD6, BZW2, C1GALT1C1, CACYBP, CAMTA2, CARHSP1, CCDC3, CCDC9B, CCNA2, CCNG1, CCNI, CD36, CEP41, CHD3, CHTOP, CLEC16A, CMTM3, CMTM5, COG4, COLGALT1, CPAP, CSK, CTD-2370N5.3,
CTIF, CTSD, CYB5R5, CYP17A1, DCTN5, DDHD2, DPM1, DUSP7, DUXAP9, DVL3, DYNLT3, DYNLT5, EFCAB14, EGFL7, ENTPD6, EXOC2, EZH2, FABP5P3, FADS2, FAM3A, FAM50A, FANCD2, FBXL13, FBXO40, GALNT10,
GBP1, GCC1, GET1, GJB5, GMIP, GNA12, GNA15, GOLGA8N, GOLM2, GPX1, GPX1P1, GRK5, GTF2I, GTSF1, H3C3, H4C3, HABP4, HHLA1, HLA-DRB3, HLA-E, HLA-H, HNRNPA3, HOMER2, IGHVII-30-43, ILRUN,
INTS4, IRAG1, IRAK2, KCNT2, KIAA0319L, KIF16B, KLC4, KLF7, LAMP5, LZTS2, MAN2A2, MAP2, MCTP2, MED15, MEST, MEX3C, MFN2, MFNG, MMRN1, MRPL49, MRPS10, MRPS22, MSRA, MTHFR, MTOR,
MYO1C, NATD1, NBEAL2, NCAPD2, NEMP2, NFIB, NID1, NID2, NKAP, NOL4L, NT5C3AP1, NUP43, OLA1, OSBPL8, OTUD6B, PABIR3, PACS2, PCNA, PGAP6, PHAX, PHF1, PHLDA1, PLA2G4A, PLCD3, PLOD3,
PLRG1, POLE4, POLR1HASP, PPM1M, PPP1R15B, PPP1R18, PPP1R3E, PRELID2, PRKRA, PROCA1, PRRC2A, PSAP, PSMG3, PTCHD3P1, PTDSS2, PTP4A3, RABGAP1L, RALY, RASSF1, RBSN, RFX1, RHOF, RHOQ, RMP64, RNF187,
RNF208, RNPEPL1, ROPN1L, RP11-234B24.6, RP11-61L23.2, RPL21P120, RPL39L, RPN1, SAXO6, SAYSD1, SF1, SH3BP5, SHC4, SLC25A45, SLC25A46, SLC35E2B, SLC35F5, SLC44A1, SMG1P3, SMG1P4, SNX21, SNX29, SORT1, SPCS2P4, SPDYC,
SPECC1L, SREBF2, SSH1, ST3GAL1, ST6GALNAC6, STARD3NL, SVIL, SZRD1, TANGO2, TBC1D20, TBC1D9B, TCEA1P2, TCF25, TIAL1, TIPE1, TMC1, TMED8, TMEM245, TMEM267, TMSB15A, TMT1A, TNFRSF14, TNIP2, TOE1, TPCN1,
TRAF2, TRAPPC13, TRHDE, TRIM66, TRPC2, TSNAX, TSR1, TSTD2, TTK, TTYH3, UBE2C, UBE2D4, UBE2G2, UBL3, UNC13B, USP31, VPS54, WIPF1, XIAP, YBX3, ZC3HC1, ZDHHC13, ZFAND2A, ZNF266, ZNF37A
